# MAP3K7 knockdown 96h HA1E

Organism: Homo sapiens
Source: Enrichr library L1000 Kinase and GPCR Perturbations
Set type: genes differentially expressed after knockdown, knockout, mutation or overexpression of the named gene
Resource: https://clue.io/

Up-regulated or higher (300):
ACHE, ACSL6, ADAM18, ADAMTS20, ADCYAP1, AGBL3, AKIRIN2-AS1, AMELX, ANAPC13, ANKRD36BP2, AP1G1, ASMTL-AS1, ATXN8OS, AVPR1A, BAIAP2L2, BCORL1, BTN2A3P, C1orf35, CABP5, CACNA1B, CADPS, CAPZB, CATSPERB, CCDC144A, CCDC30,
CCN1, CCNT2, CCR6, CD5L, CDK5R1, CDKN2D, CELF1, CEP162, CERNA1, CFAP43, CFAP44, CHAT, CHD2, CHRNA3, CHRNA5, CHRNB4, CHST8, CIITA, CLDN11, CMKLR1, CNGA3, CNOT4, COQ8A, COX10, CPLANE2,
CR1, CRHR2, CRYBG2, CST8, CTAGE1, CTRL, CUZD1, CYLC1, CYP2B6, DAGLA, DAXX, DDR1-DT, DHX34, DIAPH2-AS1, DIAPH3, DICER1, DISC1, DMC1, DNAAF8, DNAH3, DNAH6, DOCK5, DOT1L, DRC4, DRD3,
DUSP7, DYRK1A, E2F2, EDA, EEF1G, ELK4, EML2, EPHA5, EXTL1, FAM13C, FAM163A, FAM224A, FAM76A, FBXO22, FBXO4, FCGR1A, FETUB, FLJ20712, FMO6P, GARNL3, GDAP2, GDF5, GFM1, GGA2, GNL3LP1,
GNRHR, GOLGA6A, GP6, GPR50, GRIK3, GRM8, GTPBP10, GUCY2F, HCG4B, HCRT, HIVEP3, HRH2, HRH4, HS3ST3B1, HYDIN, IFNA10, IFNA16, IFNA2, IFNA21, IFNA5, IFNA7, IFNA8, IFT56, IL12A, IL19,
IL5RA, IMPDH1, INSL6, IST1, ITGB1, KARS1, KCND3, KCNE1, KCNJ13, KEAP1, KLHL29, KNL1, KRT35, KRT36, KRT37, KRTAP4-7, KRTAP5-8, L2HGDH, L3MBTL1, LCAT, LIMD1, LINC01558, LINC01587, LMO1, LOC100127886,
LOC100131510, LOC100287483, LOC100507009, LOC57399, LOC646934, LOC647070, LPA, LPAL2, LTN1, MAGEB3, MAL, MAP3K19, MAPRE2, MAST2, MCM3AP, MGAT5, MGC13053, MLH3, MLL4, MPIG6B, MTF1, MTNR1A, MYH7B, NAG18, NMBR,
NOX3, NPVF, NPY4R, NR1I2, NR2E3, NUDT9, NUP160, OR2F2, OR2J2, OR2S2, OR7A10, OR7E24, PAX3, PAX5, PCDHB17P, PCDHGA11, PCDHGB6, PDPR, PHF3, PIWIL1, PNLIPRP1, PNLIPRP2, PPBPP2, PPEF2, PPP5C,
PPY2P, PRKAA2, PRMT2, PROS1, PRPH2, PRSS53, PRY, PSKH1, PTPN18, RAB23, RAB35, RAD21L1, RARS2, RASAL2, RAVER2, RBBP9, RBPJL, REEP2, RFPL1, RFX3, RND3, RPL13, RPL18, RPLP1, RPS23,
RPS29, RPS6, RPS6KA6, RRP8, SCAND2P, SCIN, SERBP1, SHBG, SLC15A1, SLC16A8, SLC25A30, SLC34A1, SLC4A5, SLC6A2, SLC6A20, SMIM2, SMIM8, SNRNP200, SPACA1, SPATA6L, SPO11, ST8SIA3, STAM2, TAF1A, TAOK2,
TAS2R13, TAS2R14, TBCE, TBX1, TCF20, TCL6, TECTA, TEX15, THPO, TLX2, TMEM212, TMEM63A, TOR1AIP1, TRIP11, TRPM1, TRPM3, TSPO2, TUBGCP4, UBC, ULBP1, UNC93A, URB1, USH2A, USP22, USP49,
VAV3, VHL, VIPAS39, WNT11, WRNIP1, XYLB, YWHAH-AS1, ZBTB33, ZC3H7B, ZFHX2, ZNF157, ZNF197, ZNF205-AS1, ZNF224, ZNF227, ZNF23, ZNF234, ZNF3, ZNF355P, ZNF507, ZNF695, ZNF710, ZNF780B, ZNF80, ZZEF1

Down-regulated or lower (300):
ABCD1, ADAM20, ADRA1D, ADRB1, AGAP2, AGRP, AKAP6, ALG12, ALKBH4, ALX4, APOL5, ARHGAP28, ASIC2, ASMT, ATPAF2, AVL9, BFSP2, BMP3, BRSK2, BTBD8, BUD31, C13ORF41, C1orf159, CABP1, CACTIN,
CAMK2A, CAMK4, CBX2, CCDC87, CCIN, CCKAR, CCNB2, CCT8L2, CDADC1, CDH8, CDK2, CDK3, CDKN2A-AS1, CEMP1, CEND1, CHRNE, CLN3, CNGB1, CNGB3, CNKSR2, CRACDL, CRX, CRYGA, CRYGC, CSF2RA,
CTLA4, CUL3, CYCS, DCAF1, DCTN6, DHRS12, DKKL1, DLGAP1, DLGAP2, DNAJB12, DNAJC16, DNAJC28, DRICH1, ECE2, EFNA2, ENOX2, ERBB3, ERP44, ETAA1, ETV2, ETV3, ETV7, EVI5, FAM149B1, FAM3A,
FASLG, FBP2, FGF18, FGF22, FGF6, FLJ13224, FN3K, FOXH1, FRMPD4, FSTL3, FSTL4, GAD2, GGA3, GHSR, GIPR, GNB1L, GOLGB1, GPR25, GPR32, GRIA3, GRIN1, GRIN2B, GRIN2D, GRIP2, GRK1,
GRM1, GRM7, GTF2A2, GUCY1B2, H2AC15, H2AJ, H2AP, H2BC3, H3-3B, H3-4, HDGFL3, HEYL, HFE, HGC6.3, HMG20B, HOXA3, HPCAL4, HTR1A, HTR1B, HTR4, IDH1, IGH, IQSEC2, IQSEC3, IRGC,
ITGAE, KCNA1, KCNC1, KCTD2, KDM4D, KIAA0319, KIAA0509, KLHL1, KLHL22, KLK15, KSR1, LAMA1, LARGE1, LBX1, LDLR, LHX5, LILRP2, LIM2, LLPH, LOC100131532, LOC157562, LOC400084, LOC440792, LPAR4, LRRC40,
LSM5, LYZL6, MAP2K7, MBTPS2, MC3R, MCF2, MCRS1, MCTS1, MOS, MTHFR, MYL10, NACA2, NCLN, NDOR1, NDUFAF5, NEU2, NEURL1, NEUROG3, NFKB2, NOL12, NOP14-AS1, NUP85, OCM2, ODAD2, OGFOD3,
OMP, OPRD1, OR2H2, OR3A2, ORC3, OSBPL7, P2RX2, P2RX6, PAIP1, PAK6, PAPOLG, PARP2, PBOV1, PCDHGC3, PDCD1, PDE6A, PDGFB, PDHA2, PFDN4, PHF24, PIGO, PIK3R2, PKDREJ, POLB, POLR3F,
PORCN, PPP1R37, PPP6R2, PRAMEF12, PRKN, PRKRIP1, PRRG3, PRX, PSG7, PSMA2, PSPN, PTCH2, PXN, RAB28, RAB3A, RAB40A, RAB40AL, RABL3, RAI1, RECQL5, RERE, RLBP1, RNASEL, ROS1, RPL9,
RPS15A, RSPH6A, RXFP3, SARDH, SCN2B, SEC23B, SGCG, SHANK1, SIRT6, SLC12A4, SLC13A4, SLC19A4P, SLC1A6, SLC2A4, SLC66A1, SLC66A3, SLC8A1, SLCO5A1, SLITRK2, SMIM7, SNCG, SNX4, SOCS3, SPAG7, SSTR3,
SSX3, SSX5, STEEP1, SUMO4, SUZ12, SYCP1, SYN3, SYNDIG1, TAB1, TADA2A, TCF3, TCP10L, TCP10L3, TEX11, TFDP3, TMCO1, TMEM238L, TMEM8B, TMEM94, TNKS, TNP1, TP73, TPI1, TPSD1, TRBC2,
TRBV10-2, TRIM62, TRPC7, TSSK2, TUBG2, TXNDC9, UNC50, USP53, UTF1, VIPR2, VPS53, VSX1, WNT6, WNT7A, XRCC4, YJU2, YPEL5, YY2, ZBTB3, ZIC4, ZKSCAN3, ZNF221, ZNF335, ZNF771, ZNF85
